Organism: Homo sapiens
Source: Harmonizome dataset LINCS L1000 CMAP CRISPR Knockout Consensus Signatures
Set type: gene perturbation
Association: gene-gene associations by differential expression of gene A following perturbation of gene B
Measurement: gene expression by L1000 assay

Increased expression (250):
BAMBI, BEX1, H1-2, MMP9, SLC26A2, ASRGL1, KIF20A, PNMA2, SERPINA1, HOXB2, CYB561, MEN1, SPINK2, ANPEP, SLC37A4, TIMM9, ALDH7A1, NPY, SCD, H2AC25, CLEC11A, ACAT2, CLC, SCGB2A1, PRKAR2B,
IGFBP2, SFTPA2, C1QBP, DNAJC15, NCAPD3, SLC3A1, SCNN1A, LTF, MMP12, NME4, ESR1, GATA2, CLDN10, IMPDH2, HOXC6, ALCAM, CHKB, HOXB6, IPO13, TCTA, HACD2, DCUN1D4, ENPP2, DEFA4, LYN,
PRPF4, POSTN, AMACR, CRYBG1, PTGER3, TAF10, C11orf71, TUBB6, NDUFB1, RNASE3, AHCY, BEX4, LST1, CD200, CD9, SLC44A4, UQCRQ, CHI3L1, HOXA5, NPR3, PCNA, CD177, FZD4, MEIS1, SATB2,
C1orf54, C19orf53, JADE3, SYNE3, MUC16, ABCC4, TMT1A, RGS10, MRPS16, MRPL57, TPM2, SELL, SLIRP, RPA3, CFLAR, KRT23, SFTPC, VTCN1, PFN2, MS4A3, CCL18, HMGCR, ST6GAL1, HBD, HNRNPL,
MYB, KRT18, RNASEH2A, EIF2S3, SMYD3, HAND1, HINT1, CXCR4, CAB39, NPY1R, BSPRY, AKAP7, UGCG, COX7B, NDUFA7, PRG2, GNAQ, PLS1, RPL39L, DHRS11, SC5D, PIN1, TOR1A, FAM162A, TAL1,
CITED2, SNCA, CSF2RB, APLP1, SPON1, FBP1, TOMM20, CTSV, RNF130, STXBP2, ENO2, SET, PRKCB, HEATR1, POLE2, ST3GAL6, OGDHL, BPI, NHS, NQO1, TFEC, PUDP, ACTN1, FKBP1B, MRPL11,
MAOB, SFTPB, PRIM1, FSD1, FZD5, SEPTIN8, UBR7, NCK1, EPPK1, TRAPPC4, CMAHP, TFDP1, PDZK1, ATF5, HACD1, G3BP1, SPRED2, FLNA, FASN, ANO10, SINHCAF, ALOX15B, PRR7, IARS2, SKIC8,
ZNF185, SLC6A14, PITX1, LEFTY1, HOXB5, COX16, BATF3, RRS1, NTS, S100A12, CDS2, TRPM4, MRPL17, THAP11, CYB5A, UQCR11, CD52, NHP2, HMG20B, C14orf132, DLEU1, HMGB3, ANXA1, SLC25A5, TGFB1,
DEFB1, PSRC1, H1-10, RPRD1A, ATP5MC3, LIMA1, AOC1, C9orf40, SNRPD2, GALNT12, FXYD3, DMXL1, B3GNT2, RPL36, LMNB2, LY75, KCNK5, DCK, MYH10, PSTPIP2, TLN1, MDN1, IL2RG, FNBP1, CA12,
FOS, SMAD6, MPO, NFU1, FRMD4B, OBSL1, PIH1D1, CNOT8, ADISSP, RPIA, ATP7B, SIVA1, LAGE3, UBE2G2, EGLN3, SLC22A4, TP53, CCNA2, DAPK1, MYBL2, NUTF2, UXT, POLR2L, AZU1, RFX5

Decreased expression (250):
MX1, CXCL8, IFI44L, AKR1B10, IFIT1, TGFBI, IFI27, S100P, CXCL1, ISG15, DSP, AZGP1, CLEC2B, DLK1, POU2AF1, FKBP11, KYNU, GPM6A, IFI44, TM4SF1, PLAT, CD55, DCLK1, CSGALNACT1, SIK1,
SERPINA3, JCHAIN, COL14A1, TMEM45A, SPON2, ZHX2, RHOBTB3, C1S, OAS1, MET, ZIC1, IFI6, ASS1, OSR2, AQP3, STK10, TENT5A, HSPA1A, AUTS2, CX3CR1, RNPS1, POR, C1R, TXNIP, SNAI2,
HERC5, PIP, INHBB, GPX2, DUOX2, RCBTB2, GOLGA8A, SLC38A1, DCN, MBNL2, NUPR1, IGFBP1, PARP12, FZD10, SORBS2, TBX3, GPM6B, NAMPT, S100A7, CHAC1, RSAD2, CLPX, GNG11, STX4, PLPP3,
IRF9, HERC6, IL11, NAV3, STC1, PDGFRL, NCAM1, VGLL4, OASL, FCGBP, NOTCH2NLA, MKNK2, ISG20, ROBO1, CYP1B1, LYPD3, NRCAM, MX2, ISLR, IFIT3, NSUN5, ARHGEF40, NTRK2, MMP3, NR3C1,
KRT15, OAS2, ABCA8, PID1, CXCL6, CPS1, AKR1C1, TAC1, ARPC1B, KCNN3, LAMA2, CFH, KRT81, F2RL1, FBLN1, HSPA6, THBS4, SEPTIN9, IL13RA2, SMARCA2, IKBKE, TCIM, IL6, AIM2, THBD,
LCK, FXYD6, RIGI, AKR1C2, MXRA5, AEBP1, CLDN5, DNAJC12, COL15A1, CALML5, SERPINB5, NUSAP1, DNAJC2, MAP3K5, DSC2, SSX1, SFRP1, SLC39A14, TSC22D1, HPCAL1, PERP, SOX9, NPTX2, GREM1, CXCL2,
ANXA10, UST, COMT, PAWR, SOBP, PDGFRA, IFI16, IRF7, DST, FAM114A1, CXCL5, DDIT3, BMP7, CCNB1, TACC2, PIK3CD, TRIB3, CUX1, SRD5A1, SLC7A5, ACKR3, DENND2D, P4HA2, BUD23, CTSA,
CMTR1, ASNS, NBPF10, CKAP4, PLXNB2, NR4A1, CFD, IRS1, GLT8D2, BAZ2B, SRPX, PNOC, EXT1, TNXB, TNFRSF1A, PDK4, NOTCH2, PDZRN3, DRAP1, SSPN, GOLGA8H, RIN2, SPOCK2, VNN1, CLU,
KLHL41, ARNT2, SLIT2, RASA1, COL16A1, SPINK4, PTHLH, LY6D, TSPAN4, ADAMTS5, PDZRN4, LEF1, CTSK, SPTAN1, TKTL1, ACTC1, GFPT2, CREM, SOD3, NID2, COL6A1, RGS16, EGFR, DUSP1, NEDD9,
TM4SF4, KRT6A, TLK2, MARCKSL1, IGFBP4, GAREM1, RABEP2, MYC, TBL2, SORD, ATP1A2, DDX60, EPS8, LPAR6, PON3, SERPINA5, ZNF160, GPRC5B, CDIPT, PIGB, LRCH4, CD163, SAMD9, SCUBE2, VLDLR

Gene set: LIMK1
LIM domain kinase 1. There are approximately 40 known eukaryotic LIM proteins, so named for the LIM domains they contain. LIM domains are highly conserved cysteine-rich structures containing 2 zinc fingers. Although zinc fingers usually function by binding to DNA or RNA, the LIM motif probably mediates protein-protein interactions. LIM kinase-1 and LIM kinase-2 belong to a small subfamily with a unique combination of 2 N-terminal LIM motifs and a C-terminal protein kinase domain. LIMK1 is a serine/threonine kinase that regulates actin polymerization via phosphorylation and inactivation of the actin binding factor cofilin. This protein is ubiquitously expressed during development and plays a role in many cellular processes associated with cytoskeletal structure. This protein also stimulates axon growth and may play a role in brain development. LIMK1 hemizygosity is implicated in the impaired visuospatial constructive cognition of Williams syndrome. Alternative splicing results in multiple transcript variants encoding distinct isoforms.[provided by RefSeq, Feb 2011] (NCBI Entrez Gene Database, 3984)
Link: https://ncbi.nlm.nih.gov/gene/3984
